LJP007 MCF7 24H-BS-181-10
Homo sapiens, Enrichr library LINCS L1000 Chem Pert

Set type: genes differentially expressed after treatment with a drug or compound
Resource: https://clue.io/

Up-regulated or higher (49):
- ANXA3 (annexin A3)
- APOD (apolipoprotein D)
- ATP8A1 (ATPase phospholipid transporting 8A1)
- AZGP1 (alpha-2-glycoprotein 1, zinc-binding)
- BANK1 (B cell scaffold protein with ankyrin repeats 1)
- BEX3 (brain expressed X-linked 3)
- CCND1 (cyclin D1)
- CD24 (CD24 molecule)
- CD9 (CD9 molecule)
- CHD7 (chromodomain helicase DNA binding protein 7)
- CHIT1 (chitinase 1)
- CLPX (caseinolytic mitochondrial matrix peptidase chaperone subunit X)
- CTSK (cathepsin K)
- DCLK1 (doublecortin like kinase 1)
- DDIT4 (DNA damage inducible transcript 4)
- DKK1 (dickkopf Wnt signaling pathway inhibitor 1)
- FTH1 (ferritin heavy chain 1)
- GATA3 (GATA binding protein 3)
- GDF15 (growth differentiation factor 15)
- GSN (gelsolin)
- H1-2 (H1.2 linker histone, cluster member)
- HLA-DQA1 (major histocompatibility complex, class II, DQ alpha 1)
- HPGD (15-hydroxyprostaglandin dehydrogenase)
- IGKC (immunoglobulin kappa constant)
- L1CAM (L1 cell adhesion molecule)
- LAMP2 (lysosome associated membrane protein 2)
- LGALS3BP (galectin 3 binding protein)
- LRRFIP1 (LRR binding FLII interacting protein 1)
- MYO6 (myosin VI)
- MYOF (myoferlin)
- NRIP1 (nuclear receptor interacting protein 1)
- NT5E (5'-nucleotidase ecto)
- PLAT (plasminogen activator, tissue type)
- PLIN2 (perilipin 2)
- PRRC2C (proline rich coiled-coil 2C)
- RND3 (Rho family GTPase 3)
- RNF128 (ring finger protein 128)
- RTN1 (reticulon 1)
- SMAD3 (SMAD family member 3)
- SPRY1 (sprouty RTK signaling antagonist 1)
- SQSTM1 (sequestosome 1)
- STAT1 (signal transducer and activator of transcription 1)
- TBC1D9 (TBC1 domain family member 9)
- TFF1 (trefoil factor 1)
- TGFA (transforming growth factor alpha)
- TM4SF1 (transmembrane 4 L six family member 1)
- TPD52 (tumor protein D52)
- TSPAN3 (tetraspanin 3)
- VDAC1 (voltage dependent anion channel 1)

Down-regulated or lower (38):
NID2, DUSP1, BIRC5, KCNK1, DLGAP5, FKBP1A, IMPA2, PXMP2, PLK1, COPS7A, CDK1, F3, CPS1, FGFR3, YWHAE, HP, IFITM2, MS4A6A, CENPA, CYBA, ID4, ALDH2, PTTG1, CILP, VGLL4,
PLAGL1, GPX1, KCNN2, POP5, KIF20A, VCAN, PTN, TMT1A, LDHB, EIF5A, MKNK1, TPX2, CHAC1
